# LJP006 SKBR3 3H-XMD-1150-10

Organism: Homo sapiens
Source: Enrichr library LINCS L1000 Chem Pert
Set type: genes differentially expressed after treatment with a drug or compound
Resource: https://clue.io/

Up-regulated or higher (62):
- HLA-B (major histocompatibility complex, class I, B)
- ZFP36 (ZFP36 zinc finger CCCH-type)
- SIRT3 (sirtuin 3)
- IL17RB (interleukin 17 receptor B)
- JUN (Jun proto-oncogene, AP-1 transcription factor subunit)
- SAT1 (spermidine/spermine N1-acetyltransferase 1)
- EMX2 (empty spiracles homeobox 2)
- HSPA5 (heat shock protein family A (Hsp70) member 5)
- PAPSS2 (3'-phosphoadenosine 5'-phosphosulfate synthase 2)
- TUBB3 (tubulin beta 3 class III)
- IER5 (immediate early response 5)
- TFRC (transferrin receptor)
- H2AC6 (H2A clustered histone 6)
- TUBB2B (tubulin beta 2B class IIb)
- IFITM1 (interferon induced transmembrane protein 1)
- KLF4 (KLF transcription factor 4)
- HSD17B6 (hydroxysteroid 17-beta dehydrogenase 6)
- RGS1 (regulator of G protein signaling 1)
- TRA2A (transformer 2 alpha homolog)
- RBM6 (RNA binding motif protein 6)
- FN1 (fibronectin 1)
- TBC1D31 (TBC1 domain family member 31)
- FOXN3 (forkhead box N3)
- DDIT4 (DNA damage inducible transcript 4)
- HPGD (15-hydroxyprostaglandin dehydrogenase)
- H1-2 (H1.2 linker histone, cluster member)
- CDKN1A (cyclin dependent kinase inhibitor 1A)
- TIPARP (TCDD inducible poly(ADP-ribose) polymerase)
- TUBB2A (tubulin beta 2A class IIa)
- H2BC12 (H2B clustered histone 12)
- RYBP (RING1 and YY1 binding protein)
- SOX9 (SRY-box transcription factor 9)
- S100A10 (S100 calcium binding protein A10)
- ISG15 (ISG15 ubiquitin like modifier)
- ZFP36L1 (ZFP36 like 1 zinc finger CCCH-type)
- H2BC12L (H2B clustered histone 12 like)
- EGR1 (early growth response 1)
- FOSB (FosB proto-oncogene, AP-1 transcription factor subunit)
- TUBB4B (tubulin beta 4B class IVb)
- DUSP2 (dual specificity phosphatase 2)
- CIRBP (cold inducible RNA binding protein)
- INSIG1 (insulin induced gene 1)
- H2BC6 (H2B clustered histone 6)
- PRDX1 (peroxiredoxin 1)
- CDKN1C (cyclin dependent kinase inhibitor 1C)
- H2BC9 (H2B clustered histone 9)
- MOXD1 (monooxygenase DBH like 1)
- AVPI1 (arginine vasopressin induced 1)
- H2BC5 (H2B clustered histone 5)
- SRSF6 (serine and arginine rich splicing factor 6)
- POLR2L (RNA polymerase II, I and III subunit L)
- RGS2 (regulator of G protein signaling 2)
- AMIGO2 (adhesion molecule with Ig like domain 2)
- HLA-G (major histocompatibility complex, class I, G)
- KIF2C (kinesin family member 2C)
- TIMP1 (TIMP metallopeptidase inhibitor 1)
- ALDOC (aldolase, fructose-bisphosphate C)
- RAMP1 (receptor activity modifying protein 1)
- NT5E (5'-nucleotidase ecto)
- DSP (desmoplakin)
- IFI6 (interferon alpha inducible protein 6)
- DNAJB1 (DnaJ heat shock protein family (Hsp40) member B1)

Down-regulated or lower (51):
EFEMP1, TRIB3, NID2, CXCL5, TNS3, CCL2, CSGALNACT1, APOLD1, MMP9, RGS5, ARMCX6, YWHAE, TCERG1, S100A9, S100A12, MAP3K4, NUP62, PTHLH, DENND2D, COL15A1, MYC, ID4, TACSTD2, PRKCH, NPY1R,
UGDH, RRS1, FABP4, NTRK2, TFF3, CLU, GCLM, TFF1, PDGFRL, NR2F6, GBP2, FHL2, AKT3, CPE, KLHL9, TNFAIP2, THBD, PODXL, CD93, SUV39H1, GPRC5B, CX3CR1, VCAM1, TM4SF1, SPP1,
TFPI2
